Organism: Homo sapiens
Source: Enrichr library LINCS L1000 Chem Pert Consensus Sigs
Set type: genes differentially expressed after treatment with a drug or compound
Resource: https://maayanlab.cloud/sigcom-lincs/#/Download

Up-regulated or higher (247):
TMEM214 SNCA RCAN2 CCL19 MEIS1 CD40 QPRT CDH13 CCL5 TLE4 HOXB2 FXYD5 UBE3C PROM1 HMGN4 ADAMDEC1 PBX3 PLCL2 AURKB GPX3 CD164 MGAT2 GPER1 SPINK2 AKR1C2
SLC3A1 APOBEC3B CDKN3 NRGN ADCY1 WDR41 CCN3 CAMK2N1 IRF2 LIN28A CTNND1 SOCS1 CCNB2 GSDME GPC4 GLS CXCL11 PSG5 UBP1 FNBP1 CYBA PDXDC1 MYBL1 TXNDC9 KIF20A
KMO MAP7 JCHAIN FZD7 ID2 PHACTR2 FTH1 VOPP1 KAZN QPCT ENPP2 AMPD3 ID1 KCNK3 ASF1A MDFIC EN1 PLK1 KRT7 MRPL12 POU2AF1 NRP1 TNFAIP8 CALB1 GALNT7
DSE TNFRSF17 ATP10D CD58 TNS3 GABRP MOSPD1 MAN2A1 PLK2 CYTIP TOX3 FCER1A RRM2 PFN2 RBM15B HES1 DCK OBSL1 HMGN3 TMX1 PPP2R5C CXCL9 PKM CASP3 CNIH1
PRPF3 GRB14 HS3ST3A1 TMC6 VEGFC RXRA LY6E OSBPL3 CLIC3 MRPL33 VAMP8 MAP3K5 TMEM165 SMAD7 SLC7A5 NPTX2 LY75 ZC3H12A ATP8A1 NR3C1 DUSP2 DIPK1A FAM3C BEX4 TIMM9
ACTN4 USO1 ZNF146 BASP1 ADH1B MAP4K3 PRKD3 CXCL12 MRPS2 LMNB2 PLAAT1 AP2M1 FABP4 TRAPPC3 RNF128 CDC25B PTPN3 SST SGK1 PLAC8 ZMYM3 PDGFC HPGD SULT1C2 ITGA4
DNAJA3 ITGB1BP1 SPTSSA ADO ALCAM PAFAH1B1 CPB1 SDC1 IRS1 UNC50 NLK CLCA2 NETO2 GTF2A2 ETNK1 SUN1 JMJD6 GAPDH PMM2 AP3D1 PAM RADX FOXN3 TIMM13 TIA1
EXT1 KANK1 LCP1 PDE10A PLEK NVL IDO1 FBXO5 MED14 SH3YL1 CXCL10 MRPS12 NRIP1 URI1 COL4A5 SSR4 MSH2 NPTN FOXF2 CCR7 SAV1 STK26 FSCN1 MOGS TRIB2
TIAM1 RBPMS CA2 CHST2 TFRC CALML5 LGALS2 PBX1 LSM6 PGRMC2 EFHD1 SOX11 NOP10 CALR ANXA4 ELF5 PIEZO1 LDOC1 CREB1 FARP1 TGFB1 AKR1C3 CITED2 BUB1 COL4A6
INSIG2 ELP1 ATP13A3 PER3 CDC42BPB RFX5 APEX1 HSPA8 CTSV NID1 C2CD2 SLC30A5 UCP2 HOXB6 AMIGO2 CCNE2 CHMP4A LGR4 DCTD GREM1 FAM13A SEC24D

Down-regulated or lower (249):
SPON1, GOT1, CSRP1, RNASE1, PDLIM4, SERPINB6, NUDT9, EBNA1BP2, LAIR1, MLF1, CFI, CD163, ISLR, GAP43, NRCAM, NRN1, COL3A1, ELOVL5, TNNT1, FCGBP, SMOX, SSPN, EFNB2, SRPX2, MYLK,
COQ8A, COL11A1, NR3C2, RUBCNL, SPP1, FRMD4B, EMP3, MGP, NCAM1, SORBS1, GAS6, AQP4, CD14, ALDH1A3, ATP1A2, HP, ARG1, KLK7, DLD, DMBT1, LGALS4, LYN, NFAT5, ACTA2, GADD45B,
SAT1, C1QTNF3, KIF5C, GJA1, MMP19, KLK10, DDAH2, FERMT2, NOX1, SNTB2, COBL, TCF4, IFI27, RGL1, NOLC1, NUPR1, CLIC5, CHMP6, SPARC, APOE, VSIG4, CYP1A1, NRIP3, MYL9, SLA,
CDC45, CLCN7, P4HTM, KIAA0753, QDPR, PDLIM3, TF, THBS4, S100A9, SRGN, NFIB, PGGHG, DYRK3, POU4F1, GPM6B, RAMP1, COL5A1, CYP4B1, VPS28, C1QA, NEBL, IL17RB, CXCL8, STXBP6, THBS1,
FMOD, LAMA4, PELI2, ZNF721, CIAO3, HMOX1, COPZ2, CNN3, FAM107A, STEAP1, CLU, SYBU, KLK6, NTRK2, S100A8, SERPING1, ASPN, ATF3, COG5, HCK, NBL1, COL6A3, PTN, F3, SPARCL1,
MTUS1, GLUL, CCN2, WIF1, TRPM4, LPAR2, GPRC5A, RGCC, CASP2, TCTN2, FOXO3, C1QB, FILIP1L, COX7A1, CSNK2A2, ENPP1, DNTT, OGA, PI3, SCUBE2, NUTF2, STAB1, APBB2, COL1A2, SFTPC,
LRRFIP1, PCOLCE, MT1X, IKZF1, ABHD5, PCDH9, ABHD11, HMGCS1, GABPB1, MT1M, LCN2, AREG, SPRR2B, PLA2G2A, PTGS2, CLCA1, ADIRF, BUD23, RNASET2, OAS1, SFTPA2, LEF1, KDM5A, COMP, FPR1,
MDM2, SLC4A4, IFI6, ZBTB20, MYBPC1, LTB, KLF6, ABCA3, MUC2, ZNF160, PEG3, FCGR3B, CES1, CHODL, HSPB8, CYP51A1, MT1E, ANG, TMEM100, TGIF1, FASTKD5, CDC42SE1, CCN1, AHCYL1, TNFRSF12A,
HEATR1, EFNA1, EIF1AY, EMP1, CD93, ABLIM1, S100A2, OPHN1, COL5A2, ANXA1, ABCG2, ZBTB16, DUSP1, TAGLN, ARPP19, KIAA0040, CHPT1, VEGFA, SERPINF1, SLPI, ARHGAP29, AK4, KRT15, AQP1, FKBP5,
AEBP1, ALOX5, MXRA8, ELF3, BRD2, AKAP12, BAG3, AGTR1, NPIPB3, S100B, SELENOP, MBNL2, MMP1, FOS, XAF1, EIF5A, SLC12A2, NDUFV2, WSB1, PLTP, ZNF423, ECM1, TSPAN7, SLN

Set: Nicardipine
